# BRD-A39996500_radicicol_HS578T_3_h_1.11_um

Organism: Homo sapiens
Source: Harmonizome dataset LINCS L1000 CMAP Signatures of Differentially Expressed Genes for Small Molecules
Set type: small molecule perturbation
Association: gene-small molecule associations by differential expression of gene following small molecule perturbation
Measurement: gene expression by L1000 assay

Increased expression (78):
1060P11.3 ADA2 AKR1C1 AKR1C2 AQP3 AQP9 ATP6V0E2 AXIN1 BAG3 CACYBP CASP7 CES1 CFB CHORDC1 CLDN10 CLU CXCL13 DDIT4 DNAJA1 DNAJB1 DNAJB2 DNAJB4 EFEMP1 EYA2 FASN
FBP1 FCHO1 FCN1 FLRT3 GJA1 HEBP1 HMGCS1 HMOX1 HSP90AB1 HSPA1A HSPA2 HSPA6 HSPA8 HSPD1 HSPE1 HSPH1 IGKC IGL JMJD6 LIMCH1 LYZ MLLT11 MMP12 MMP7 NEAT1
NEBL NEFM NOTCH1 NRIP3 PIR PLBD1 PPBP PTGER4 PTGS2 RARRES1 RGS1 RGS2 RGS4 RPS11 SAT1 SFTPA2 SFTPB SFTPC SLC2A3 SLC7A11 SPR TLR4 TRD TREM1 TSPYL5
TUSC3 VCAM1 WDR7

Decreased expression (70):
ANXA3, APOD, AREG, ARG1, ARL4C, AZGP1, BACH2, CASP10, CCND2, CREB1, DKK1, DPP4, DPT, ECM1, EDN1, EREG, F2RL1, FBN1, FOSL1, FST, GALNT3, GNG11, GPM6A, GPRC5B, GPX1,
HDAC9, HES1, HOXA5, ID4, IER3, IFI16, IFIT1, IGF2BP3, KHDRBS3, KRT23, LAMA3, MAFF, MFAP5, MGLL, MGP, MYBL1, NFKBIA, NRN1, NT5E, OAS3, OXTR, PCNA, PDGFC, PERP, PSPH,
PTGDS, RHOBTB3, RRAS2, S100P, SFRP1, SRPX, ST6GALNAC2, TF, TFPI2, THBS2, TIPARP, TMEM158, TSPAN8, TXNIP, UGCG, VCAN, VGLL4, WASF3, WT1, WWTR1
